Gene set: FGF10 6hr GSE74663 mcf7:473
Species: Homo sapiens
Database: Enrichr library MCF7 Perturbations from GEO
Study: GSE74663
Set type: genes differentially expressed in MCF7 cells after a perturbation
Resource: http://www.ncbi.nlm.nih.gov/geo/

Up-regulated or higher (346):
ABCC3, ABCE1, ACOX2, ADCY3, ADM2, ADORA2B, AEN, ALOXE3, AMD1, ANKRD33, ANXA1, AQP3, ARHGAP36, ARPC5L, ASNS, ATP1A1, ATP6V0A2, ATXN1, AUNIP, BAIAP2L1, BHLHE40, BIRC3, BMERB1, BMP6, BOP1,
BTC, C3orf52, CA2, CALCR, CAPN8, CARD10, CCDC85B, CCDC86, CCN1, CCNA1, CCND1, CCNYL1, CD44, CD58, CDC42EP2, CEBPB, CELSR2, CEMIP, CITED1, CLCF1, CLDN1, CNKSR3, COA7, CORO1A, CROT,
CTNNAL1, CTSD, CTSV, CXCL12, CXCL8, CYP26B1, DDAH1, DDIAS, DDX10, DDX21, DEGS1, DEPTOR, DKC1, DNAJC12, DOK7, DPYSL4, DUSP5, EDN1, EEIG1, EFHD2, EIF3J, ELL2, EMP1, EPOP, ERO1A,
ERRFI1, ESRRA, ETS2, F2RL1, FADS1, FAM216A, FAM25A, FCRLB, FHL2, FHL3, FHOD1, FJX1, FLNB, FNDC3B, FOXC1, FXYD4, GAL, GALNT18, GARS1, GATAD2A, GEMIN5, GFPT2, GFRA2, GLA, GNB1L,
GOLT1A, GPAT3, GPRC5A, GPT2, GRPEL1, HBEGF, HEY2, HS3ST3A1, HSPB8, IFNGR2, IFRD2, IGF1R, IGF2BP2, IL17D, IL17RB, IL27RA, IL2RB, IL4R, INPP1, IRS2, IRX2, ISG20, ITGA2, ITGB2, JARID2,
KCNF1, KLF10, KLF13, KLF4, KLF6, KRT13, KRT15, KRT23, KRT6A, KRT80, LAMC2, LGALS7B, LONRF2, LOXL4, LRFN4, LRP8, LTB, LTV1, LYAR, LYSMD2, MAK16, MALL, MAMLD1, MAP3K5, MAP6D1,
MARS1, MGP, MIR503HG, MMP9, MOCOS, MREG, MRTO4, MSX1, MTFP1, MTHFD1L, MTHFD2, MXD1, MYADM, MYB, MYBL1, MYC, MYEOV, NAA15, NAB2, NABP1, NDUFAF2, NETO2, NFKBIE, NIP7, NOC3L,
NOL6, NOLC1, NOP16, NOP56, NUP35, NXT1, ODC1, OLFML3, OPN3, OSMR, OXTR, PALS2, PAPSS2, PARM1, PCOLCE2, PDCD2L, PDSS1, PDZK1, PFKP, PGLYRP2, PGR, PHLDA1, PHLDA2, PIM1, PITX1,
PKIB, PLAC1, PLD6, PLEK2, PNO1, PNP, POLR1G, PPAN, PPAT, PPRC1, PRAG1, PRNP, PRSS23, PTGES, PTPRE, PTRH2, PUM3, PUS1, PYGB, QSOX2, RAB31, RAI14, RAPGEFL1, RASD1, RBM24,
RBMS1, RBPMS2, RCL1, RDX, RELB, RERG, RET, RHOD, RPF2, RPP40, RPS7, RRP12, RRP15, RRS1, S100A2, SARS1, SBDSP1, SCG2, SEC14L2, SEH1L, SEMA3B, SEPTIN9, SERPINA3, SERPINB8, SFN,
SFXN2, SGK1, SHB, SHC4, SLC16A9, SLC1A5, SLC22A4, SLC22A5, SLC25A15, SLC25A19, SLC25A22, SLC25A24, SLC2A1, SLC35F2, SLC39A14, SLC3A2, SLC45A3, SLC47A1, SLC7A1, SLC7A11, SLC7A5, SLCO2A1, SLK, SLX9, SMAD3,
SMOX, SNHG15, SNHG17, SNORA24, SOWAHC, SOX21, SOX8, SOX9, SPATS2L, SPHK1, SPIRE1, SPNS2, SPOCD1, SPOCK1, SPRED1, SPRED2, SRSF7, ST6GALNAC2, STAMBPL1, STC1, STC2, STK39, STMN3, SYBU, SYNDIG1,
SYT12, SYTL5, TFF1, TGFA, TGM2, TH, THBD, TIAM1, TIMM10, TIPARP, TLCD3A, TMEM158, TMEM51, TMT1B, TNFRSF10A, TNFRSF12A, TNFRSF21, TOMM40, TRIB1, TRIM47, TRMT1, TRMT61A, TSKU, TUBA3D, TUBB2A,
TUBB3, TUBB6, TWNK, UBIAD1, UCHL3, UCK2, UGCG, ULBP1, ULBP2, UNC5A, VGF, VPS9D1-AS1, WARS1, WDR12, WDR46, XPOT, YARS1, ZNF462, ZNF593, ZNF696, ZYX

Down-regulated or lower (254):
ABCA1, ABCC5, ACACB, ACAD11, ADAMTS19, AFAP1L2, AKR1C3, ALDH3A1, ALDH3B2, ALG1L1P, AMOT, AMTN, ANKMY2, ANKRA2, ANKRD35, ANKRD50, ANTXR2, AQP11, ARHGEF19, ARPIN, ASAP3, ASB9, ATP1A1-AS1, B3GALT4, BAMBI,
BCAS1, BCAS3, BIK, BMF, BPIFA4P, BRINP3, BTG1, BTG2, C14orf93, CAB39L, CALCOCO1, CAMK2G, CAPN5, CBX6, CCDC28A, CCNG2, CDH18, CDK6, CEP70, CFAP206, CGN, CHRM1, CLDN3, CLN3, CMBL,
CMYA5, COL9A2, CRACDL, CRADD, CREB3L4, CREBRF, CRIPT, CRISPLD2, CRY2, CTSK, CYB5D2, CYP1A1, CYP1A2, CYP2C8, CYP2J2, DAB2, DHRS3, DIRC3, DMRTA1, DOCK8-AS1, DRAM1, EFEMP1, EFNA1, EFNB2, ELF3,
ELF5, EPB41L5, EPHA4, EPN3, EPOR, ERP27, ESR1, FAM234B, FBN2, FBP1, FBXO15, FGD3, FOXO4, FRMD4A, FZD2, FZD4, GABARAPL1, GALNT12, GLMP, GSTM3, H2AC25, H2AC6, H2BC8, H3C10, H3C7,
HBP1, HCAR1, HDHD3, HILPDA, HOTAIR, HOXA5, HSD17B4, ID2, ID3, IDH1, IFTAP, IGFBP3, IGFBP5, IGSF3, IGSF5, IGSF9, IQCN, IRF9, KCNJ13, KCNJ8, KHNYN, KIF20A, KLHDC2, KLHL24, KYNU,
LETMD1, LIMA1, LINC02875, LMCD1, LOC728323, MARF1, MCCC1, MEGF6, MESP1, METTL25, MITD1, MST1, MXD3, MXD4, NCAPD2, NOA1, NPHP3, NREP, NSMCE4A, NUDT7, NUSAP1, NYNRIN, OARD1, OAZ2, OVOL2,
P2RX4, PACSIN1, PAN2, PBX1, PCMTD1, PDE3B, PGM5, PGS1, PHF21A, PIAS3, PIERCE1, PIK3IP1, PIR, PLEKHF1, PLEKHS1, PMEL, PNPLA7, POLR3GL, PPFIBP2, PPP1R3C, PPP3CA-DT, PPT1, PREX1, PRKCH, PROM2,
PRPSAP1, PRR15L, PRSS8, PSCA, RAB26, RALGPS1, RAP1GAP, RBBP8NL, RBL2, RGL1, RHOB, RIMS3, RIN2, RN7SK, RNF144B, RNU1-3, RNU4-2, RNVU1-18, RNVU1-7, RPRM, RXRA, SALL2, SALL4, SASH1, SCIN,
SCUBE2, SELENBP1, SERPINB1, SGCG, SGSM2, SH3BGRL2, SH3BP4, SIX4, SLC31A2, SLC35C1, SLC44A2, SNORD13, SNORD3A, SNORD3C, SNORD3D, SOCS2, SOX2, SPSB3, SSPOP, ST3GAL4, STAT2, SUMF1, SUOX, SYNJ2BP, TBC1D2,
TBC1D9, TCEA3, TENT5B, TESK2, TGFB3, THBS3, TM7SF2, TMEM106C, TMEM135, TMEM139, TMEM150C, TMPRSS2, TNFSF10, TP53INP1, TRAFD1, TRIM45, TSPAN9, UBA5, VGLL1, VIPR1, VPS9D1, VTCN1, WASHC3, YPEL2, YPEL3,
ZFYVE26, ZNF277, ZNF433, ZNF467
